GATB
Homo sapiens, CM4AI KOLF21J CRISPRi Gene Perturbation Atlas, Harmonizome

Up-regulated genes (246):
CCER1, EPGN, ICAM2, ISLR2, CPA3, NHLRC1, CD177, CPA2, GC, NYAP2, ANXA10, HPGDS, PACSIN1, TAX1BP1, LCN12, CD80, MFSD11, KRT80, SPINT3, NOTUM, STC2, TECPR2, C3orf22, SLC22A24, SCLT1,
SPIRE2, MYOT, MOGAT3, SPAG4, SMIM10, RGPD4, ZRSR2, WFDC6, ASL, SAMD11, ZAN, RPA4, CELA1, BHLHA9, TPPP, EMP1, F2RL2, RAX, ANKS3, FRRS1, MBD3L1, GHRH, ATP13A5, APOA5, S100G,
NAPB, TBATA, MT1HL1, EVI2B, PCDHA7, FABP12, ZNF518B, KLF2, PADI1, HEPHL1, ZNF581, IRAG2, CYTL1, CLCNKB, IDI2, ZNF835, LGSN, ACY3, CHAD, WWC2, CLDN14, TXNDC8, KREMEN2, EXOC3L1, ZNF185,
FGD4, ZNF81, ATP6V1F, FABP7, ADAD1, CSTA, TUBAL3, STMND1, IRX1, YPEL2, SUPT20H, ZAP70, ARHGAP20, SLC30A2, FCER2, PRSS55, LAMA4, RGS7, MOS, DEFB107B, SPATA31G1, LENG8, LRRC56, REELD1, ESPNL,
CCDC27, OCSTAMP, PRSS50, CHRNB3, GALNT8, LTA, ZNF831, CLEC17A, TUBA1A, COLEC10, C20orf204, POU3F3, DNAH12, EXTL1, GFRAL, NHERF4, NBPF3, GPR21, CLEC20A, B4GALNT2, UNC93A, AKR1C2, PEAK3, AATF, SKOR2,
ALB, FGL2, NKX6-1, ZNF790, PARP10, MAP3K7CL, ARMS2, QTMAN, C1orf53, DYNAP, NEO1, MYH15, TMEM132E, STXBP5, MATCAP2, CNPY3, ASB12, ELF4, SLC2A3, ABRA, GLDC, LYZL6, CEMP1, CBX8, TCF21,
NEUROD2, GSTA2, TNR, CDC20B, CFHR3, MAB21L3, HLA-E, OR2AJ1, MPIG6B, PCTP, SCPPPQ1, SLC1A7, COPS5, LRRC38, SPRR1B, CHRNG, MARCOL, PDE6C, ZNF264, HHIPL2, HDC, CST7, KCNC2, COL11A1, TESPA1,
CFAP126, IMPG1, SHISAL1, SH3TC2, BOD1L1, CENPT, SERPIND1, TMEM31, AEBP1, ATOH1, ASAP1, CCP110, TMEM119, ACSM5, NEK8, LGALS12, RAB7B, CCL25, ABLIM3, ZNF93, SPATA25, CFAP141, DNAAF1, CCL5, ADAM7,
LRRIQ3, ATOH8, LRAT, PBOV1, RNF113B, CCDC17, ADGRE3, SIGLEC1, ATF7, MAL, VSTM2A, DELE1, IL1R1, KLK12, C6orf58, CCDC198, NFIX, MGARP, GDPD3, INA, CHSY1, SERTM2, CAPS, CYP4A22, KLRF1,
RPL9, COL5A2, FOXI2, ITGBL1, ZG16B, ZNF441, IER5L, TAS2R13, KICS2, FGFR1OP2, SPMIP10, ZNF70, CNR2, CACNA2D1, DNAJC5G, RAMP1, MYADML2, RGS21, PCDHGA2, H3-7, SPACA5
